# sirolimus-5927

Organism: Homo sapiens
Source: Harmonizome dataset CMAP Signatures of Differentially Expressed Genes for Small Molecules
Set type: small molecule perturbation
Association: gene-small molecule associations by differential expression of gene following small molecule perturbation
Measurement: gene expression by microarray

Increased expression (100):
SPOCK2 LIME1 HOXB2 FAM30A SLC30A3 SNAPC2 KRT8 SIPA1 RUSC2 POU3F4 SCARA3 TONSL AP4E1 PORCN GRIP2 NOL10 PPP2R1B PLEC KALRN FGF13 FAM110B ATXN3 SLC12A3 ETV6 SELL
LRRC40 THRA SRPRA MAP4 GAD1 PKNOX2 AKAP8L ECM1 SOX9 AKAP7 FBRS PLAC4 TIMP3 SLC6A2 C8orf17 NNAT GNAT2 ZMYM6 AUTS2 NR2F1 GLP1R LTB4R HEY2 CYP3A4 SCN10A
NR4A1 PRORP CD52 SMR3A WNT16 AJAP1 SECTM1 ESR1 EMP1 CD22 CLCN7 PDE4DIP ZNF821 PTPRH CEP152 DST APCS MXD4 SFTPD PLA2G4C ATOSB FUT7 KCNQ1 SPINK2 BAZ2A
SERHL2 TEP1 FOLH1 SPTBN1 WNT2B CREB1 ZNF552 SLC35A2 KCNA3 EMID1 MMP14 CHRNA10 ASIC1 PBX2 ALOX5 AGPAT2 ENO3 DOK1 COL1A2 UPK3B ARC SGCD SEMA3F TMEM63A STAC

Decreased expression (99):
ERN2 OR7E156P EFNA3 TFF2 CCDC85C AKAP12 ERCC2 RHBG GNG7 ATG9A CSF1R INCENP CEP85 ZNF212 PLEKHB1 HOXA4 EN2 RAB3A TBC1D31 CWF19L1 ARSB CDC42EP1 CYP4F8 DTX2 MPDU1
ELSPBP1 ZBTB6 OVGP1 MORN1 PRF1 LIMS2 ZNF76 KRT15 SLC52A1 CD79B GNG4 FGF4 SCD5 A1CF POGK FADS2 TUBA4B TRMT9B PTGER2 BAG4 GRB7 PRR3 RAB23 ALOX15 INO80D
MBNL3 DRC9 PYCR3 WNT1 CGA FUBP3 GLDC TRABD ADGRG2 CKMT2 PSKH1 CRELD1 NPIPB3 CAMK1D POLM KMT5A OAS3 DNASE1L3 PRRG2 EAF2 OTUB2 DLK1 SH3GLB2 RPUSD2 CHRM3
POMT2 PADI1 PCBP3 YIPF5 RNF25 FZD3 BIRC7 FKBP14 GABRA2 CES3 NAA16 TMC7 FAM120C ACTN4 GAPDHS SEMA7A PRKCE PDE9A OR1D2 HOXC4 GAL3ST4 DYRK3 ACSL4 APPL2
